CB-30-KN11_0.1uM
Homo sapiens, Harmonizome dataset NIBR DRUG-seq U2OS MoA Box Gene Expression Profiles

Dose=0.1uM, Sardomozide, SAMDC inhibitor targeting AMD1 (Novartis, 9576789)

Link: https://pubchem.ncbi.nlm.nih.gov/compound/9576789
Set type: drug perturbation
Association: gene-drug perturbation associations by differential expression of gene following drug perturbation
Measurement: gene expression by RNA-seq

Increased expression (2):
- POLR2G (RNA polymerase II subunit G)
- NME1 (NME/NM23 nucleoside diphosphate kinase 1)

Decreased expression (1):
MAGED1
